# Pasireotide (acetate)_CFPAC-1

Organism: Homo sapiens
Source: Harmonizome dataset Tahoe Therapeutics Tahoe 100M Perturbation Atlas
Set type: drug perturbation
Association: gene-drug perturbation associations by differential expression of gene following drug perturbation
Measurement: gene expression by RNA-seq

Pasireotide (acetate) perturbation in CFPAC-1 cell line (Tahoe Therapeutics)

Increased expression (100):
- SPTBN1 (spectrin beta, non-erythrocytic 1)
- AKAP12 (A-kinase anchoring protein 12)
- ASPH (aspartate beta-hydroxylase)
- ITGA2 (integrin subunit alpha 2)
- MT2A (metallothionein 2A)
- AHNAK (AHNAK nucleoprotein)
- APLP2 (amyloid beta precursor like protein 2)
- MYH9 (myosin heavy chain 9)
- DST (dystonin)
- RPS6 (ribosomal protein S6)
- HSP90AB1 (heat shock protein 90 alpha family class B member 1)
- APP (amyloid beta precursor protein)
- BNIP3 (BCL2 interacting protein 3)
- SAMD4A (sterile alpha motif domain containing 4A)
- LAMC2 (laminin subunit gamma 2)
- SYNE2 (spectrin repeat containing nuclear envelope protein 2)
- TPM3 (tropomyosin 3)
- MCL1 (MCL1 apoptosis regulator, BCL2 family member)
- PPP1R15A (protein phosphatase 1 regulatory subunit 15A)
- HSP90B1 (heat shock protein 90 beta family member 1)
- LAMB3 (laminin subunit beta 3)
- DCBLD2 (discoidin, CUB and LCCL domain containing 2)
- DSG2 (desmoglein 2)
- TGM2 (transglutaminase 2)
- DSPP (dentin sialophosphoprotein)
- VEGFA (vascular endothelial growth factor A)
- MACF1 (microtubule actin crosslinking factor 1)
- AREG (amphiregulin)
- IGFBP3 (insulin like growth factor binding protein 3)
- MAP4K4 (mitogen-activated protein kinase kinase kinase kinase 4)
- GOLGB1 (golgin B1)
- TXNIP (thioredoxin interacting protein)
- LAMA4 (laminin subunit alpha 4)
- ARHGAP5 (Rho GTPase activating protein 5)
- SFTPA2 (surfactant protein A2)
- ADAM9 (ADAM metallopeptidase domain 9)
- YBX1 (Y-box binding protein 1)
- TNIP1 (TNFAIP3 interacting protein 1)
- NPM1 (nucleophosmin 1)
- KTN1 (kinectin 1)
- EZR (ezrin)
- OPTN (optineurin)
- MYL6 (myosin light chain 6)
- PLAU (plasminogen activator, urokinase)
- BCL2L1 (BCL2 like 1)
- EEF1G (eukaryotic translation elongation factor 1 gamma)
- SLK (STE20 like kinase)
- RPL3 (ribosomal protein L3)
- PHF3 (PHD finger protein 3)
- EEF1A1 (eukaryotic translation elongation factor 1 alpha 1)
- FAM3C (FAM3 metabolism regulating signaling molecule C)
- SPATS2L (spermatogenesis associated serine rich 2 like)
- ITPRID2 (ITPR interacting domain containing 2)
- RPL19 (ribosomal protein L19)
- BOD1L1 (biorientation of chromosomes in cell division 1 like 1)
- RPS2 (ribosomal protein S2)
- MKI67 (marker of proliferation Ki-67)
- NDRG1 (N-myc downstream regulated 1)
- INPP4B (inositol polyphosphate-4-phosphatase type II B)
- BCAR3 (BCAR3 adaptor protein, NSP family member)
- HSPA8 (heat shock protein family A (Hsp70) member 8)
- RPS12 (ribosomal protein S12)
- PDIA6 (protein disulfide isomerase family A member 6)
- NHS (NHS actin remodeling regulator)
- PFKFB3 (6-phosphofructo-2-kinase/fructose-2,6-biphosphatase 3)
- EIF3A (eukaryotic translation initiation factor 3 subunit A)
- PTPN14 (protein tyrosine phosphatase non-receptor type 14)
- SVIL (supervillin)
- B2M (beta-2-microglobulin)
- RTN4 (reticulon 4)
- MX1 (MX dynamin like GTPase 1)
- STAT1 (signal transducer and activator of transcription 1)
- CTNND1 (catenin delta 1)
- WWTR1 (WW domain containing transcription regulator 1)
- SPTAN1 (spectrin alpha, non-erythrocytic 1)
- PRRC2C (proline rich coiled-coil 2C)
- UBC (ubiquitin C)
- HNRNPU (heterogeneous nuclear ribonucleoprotein U)
- MCFD2 (multiple coagulation factor deficiency 2, ER cargo receptor complex subunit)
- NFE2L1 (NFE2 like bZIP transcription factor 1)
- OGA (O-GlcNAcase)
- SLTM (SAFB like transcription modulator)
- MSN (moesin)
- VMP1 (vacuole membrane protein 1)
- PLEKHA4 (pleckstrin homology domain containing A4)
- PDZD8 (PDZ domain containing 8)
- PLEC (plectin)
- RAB8B (RAB8B, member RAS oncogene family)
- AKAP9 (A-kinase anchoring protein 9)
- GOLGA4 (golgin A4)
- RPS8 (ribosomal protein S8)
- RAI14 (retinoic acid induced 14)
- MYO5B (myosin VB)
- LAMB1 (laminin subunit beta 1)
- TMF1 (TATA element modulatory factor 1)
- AHNAK2 (AHNAK nucleoprotein 2)
- DNAJC5 (DnaJ heat shock protein family (Hsp40) member C5)
- SH3KBP1 (SH3 domain containing kinase binding protein 1)
- SNAPC1 (small nuclear RNA activating complex polypeptide 1)
- CD2AP (CD2 associated protein)

Decreased expression (100):
ERO1A MMP7 CP PTMA TMSB10 S100A6 ACTG1 SCD F3 SLC38A1 HLA-B ATP1B1 TPT1 SEMA4B POTEF RPS24 PLAT ARHGAP26 IFI27 ZFP36L1 HMGA1 RPL35A TMSB4X PARP14 GAPDH
LMNA IER3 TBL1XR1 LY6E IFITM1 MUC4 TMEM165 ZMYND8 S100A11 VDAC1 SLC16A3 JUP FTH1 GNB1 SLC25A36 KRT19 RAB7A CD55 PGK1 ARHGAP32 GRB10 GNAS CEACAM6 ARIH1 KPNB1
MRPS6 TAGLN2 SLC6A14 MUC5AC EGR1 NCKAP5 S100P LGALS3 NT5C2 ADAM28 EXT1 IRF2BP2 EGLN3 TMBIM1 RABGEF1 WARS1 ANXA2 GMDS RAB1A LASP1 INSIG1 CTSD CD74 MX2 CLINT1
TUBB SERPINB3 RBPJ PDLIM5 FUT8 PARD3 STAT3 TCN1 BCAT1 KLF5 RPLP1 ACSL4 ANXA4 KHDRBS1 PERP TUBA1B SPDYA TMEM123 SERPINB1 WIPF2 LDHA SESTD1 SLC7A11 FDPS GABRP
